# Chlorpromazine-43.9 uM in DMSO-Rat-Primary rat hepatocytes-1d

Organism: Rattus norvegicus
Source: Enrichr library DrugMatrix
Set type: genes differentially expressed in rat or human cells and tissues after a compound
Resource: https://ntp.niehs.nih.gov/drugmatrix/

Up-regulated or higher (236):
Abcc2 Abi1 Acaa2 Adh1c Adora1 Adora3 Adprs Afg3l2 Akr1a1 Akr1c14 Akr7a3 Aldh16a1 Anapc11 Ang Aox1 Ap1ar Apcs Apoa2 Arl1 Atp5mc1 Atp5mc3 Atp6v0b Atp6v1c1 Baat Bach1
Bag3 Banf1 Baz1b Bnip3l C13h1orf115 C9 Casp4 Ccdc86 Ccng1 Cd14 Churc1 Cideb Cisd1 Clcn1 Cnppd1 Commd8 Comt Cope Copz1 Cox17 Cox18 Creg1 Cstb Ctsd Cxcl1
Cxcl11 Cyp1a1 Cyp1a2 Cyp2a2 Cyp2e1 Cyp3a23-3a1 Ddx1 Ddx24 Dnajc3 Dnase2b Dynll2 Eef1b2 Eef1g Eef2 Eif2s1 Eif2s2 Eif4a1 Ephx1 Ero1a Etf1 F10 Faap24 Fabp1 Fam111a Fam162a
Fbxo7 Fth1 G6pd Gc Gclc Gclm Gda Glb1 Glod5 Gsta2 Gstm1 Gsta3 Gstp1 Gstt3 Hmga2 Hmox1 Hnrnpf Hnrnpk Hrg Hsd17b6 HSD3B Hspa8 Hspb8 Ibsp Inhbe Irf7
Kcna2 Khk Klf6 Kpna3 Kti12 Lamp2 Lamtor1 Ldhal1 Lsm14a Ltv1 Lurap1l Mag Map2k1 Map2k5 Mgat4b Mpp1 Mrpl43 Mrpl53 Mrpl9 Mrto4 Msmo1 Mterf4 Nifk Nlgn2 Nop53
Nptxr Nqo1 Nsa2 Nsun2 Odc1 Oser1 Osgin1 Ostf1 P4hb Pabir1 Pacc1 Pah Pelo Perp Pgk1 Pgrmc1 Pigr Pkp2 Plin3 Plrg1 Pmvk Pnpla2 Pon1 Popdc2 Ppp3r1
Prelid1 Prkci Prodh2 Psma1 Psma4 Psma5 Psmb10 Psmb3 Psmb7 Psmc1 Psme2 Psme4 Pts Pttg1ip Ran Rarres2 Rbis Rbm3 Reep6 RGD1561181 RGD1565157 Rmi1 Rnf10 Rnh1 Rpl12
Rpl32 Rpl35a Rpl6 Rps11 Rps3a Rps6 Rufy1 S100a10 Sar1b Sars1 Scn4a Sdhb Secisbp2l Selenop Serpina3c Serpina3m Serping1 Sertad1 Sf3b2 Skap2 Slc17a5 Slc22a1 Slc22a18 Slc35f5 Slc39a4
Slc3a2 Slpi Smad5 Sod2 Srrm2 Srsf11 Srsf5 Srxn1 Stap2 Stip1 Swi5 Tacr1 Tardbp Tcp1 Tln2 Tmem256 Tnpo3 Trnt1 Txn1 Uap1l1 Ube2b Ube2g2 Ube2j2 Ugdh Usp3
Usp5 Utp3 Vdac3 Vps51 Vtn Wbp1l Wfdc2 Xpo1 Ybx1 Zwint

Down-regulated or lower (364):
A2m, Abhd2, Acadm, Acads, Acd, Acsl1, Acta1, Acta2, Adm, Akt1, Alb, Aldh3a2, Alg5, Anapc5, Ankrd13c, Anp32e, Apoa1, Apoc1, Apoe, Arf4, Arhgef7, Arl2bp, Armc10, Atp5f1d, Atp5po,
Atp6v1f, Avpr1a, Bag2, Bex3, Bmp1, Brox, Bsg, Btf3, Bzw1, C1h11orf58, C2, C5h1orf174, Ca3, Calm2, Calm3, Carhsp1, Cav1, Cavin3, Ccdc47, Ccl2, Ccn2, Ccz1, Cd1d1, Cd276, Cd63,
Cdc42, Cdc50a, Cdh1, Cdh17, Cdipt, Cebpd, Cfl1, Chmp6, Cib1, Ckap5, Clu, Cnn1, Cnn3, Coa5, Col4a1, Col4a5, Coq4, Cp, Cpb2, Cpd, Cr1l, Creld2, Ctf1, Ctsf, Cul3,
Cxcl9, Cyb5a, Cycs, Cyp2c22, Cyp51, Dcakd, Ddx42, Ddx50, Ddx54, Ddx6, Decr1, Derl1, Diaph1, Dis3l, Dsp, Dstn, Dus1l, Dusp3, Dync1i2, Dync1li2, Dynll1, Ebpl, Echdc2, Eci3, Ehd1,
Eif4e2, Eif4ebp1, Eif5b-ps1, Emc10, Enpp3, Ephx2, Erp29, Ethe1, Fads1, Fads3, Fam3a, Farsb, Fat1, Fbxw5, Fhl2, Flna, Fundc1, G3bp2, Gabarap, Gars1, Gbe1, Glul, Gmfg, Gnb1, Gpnmb,
Gpx2, Grhpr, Grpel1, Gspt1, Guk1, Gusb, Hadh, Havcr1, Hexa, Hif1a, Hmgn1, Hmgn3, Hnrnpa1, Hp, Hprt1, Hspa5, Hspe1, Iftap, Ilk, Immt, Ip6k1, Irak1, Itih3, Itm2c, Klc1,
Kmt5c, Lamp1, Lamtor2, Laptm4b, Larp7, Lcn2, Ldha, Lgals3, Lman2l, LOC100910973, LOC685548, Lrrc42, Lsm5, Lsr, Lypla2, Macroh2a1, Magt1, Man2a1, Manf, Maob, Marchf6, Marcksl1, Mbd3, Mdh2, Mfge8,
Mfn2, Mgat3, Mgmt, Mgst1, Micos10, Minpp1, Mmp14, Mpc1, Mpst, Mrfap1, Mrpl17, Mrpl27, Mrps12, Mrps23, Mrps24, Mrps30, Mrps5, Mrps7, Msrb1, Mst1, Mtarc2, Myadm, Myh9, Nap1l4, Naxe,
Ndufa3, Ndufa5, Ndufs7, Nedd4, Nedd8, Nek9, Nfe2l2, Ninj1, Nipsnap3a, Nisch, Nme1, Nme2, Nme3, Nnt, Npc2, Npm1, Nr0b2, Nudt21, Orai1, Orm1, Palm2akap2, Pawr, Pdcl3, Pdia3, Pdia4,
Pdlim1, Pdlim5, Pecr, Pfdn1, Pfdn5, Pgam1, Pgap6, Pi4ka, Pigu, Plaat3, Plat, Plbd2, Plcg1, Plpp2, Pmpca, Pnrc1, Poglut1, Polr3a, Pon2, Ppdpf, Ppp3ca, Prdx1, Prdx2, Prdx4, Psma6,
Psmd2, Psmg1, Ptpn21, Ptprj, Pyroxd2, Rab11fip5, Rack1, Rbbp7, Rbm10, Rbm8a, Rbp1, Rhoc, Rmnd5a, Rnase4, Rnf128, Rnpep, Rpl23, Rpl29, Rpl39, Rps15, Rps17, Rps19, Rps20, Rps8, Rraga,
Rras2, Rrp7a, S100a16, Sdcbp, Sdhd, Sec11a, Sec11c, Selenoh, Selenow, Serbp1, Serpina3n, Serpinb9, Sft2d2, Sh3bgr, Slc25a3, Slc35e3, Slc38a4, Smpd1, Sncg, Snn, Snrnp27, Snrpb, Snrpel1, Snw1, Snx3,
Sod1, Sorbs1, Sorbs2, Spp2, Sptbn1, Srm, Ssr2, Stmn1, Stt3b, Stx4, Sub1, Suclg1, Sult1a1, Tagln, Tagln2, Tars1, Tbca, Tceal9, Tes, Tgm2, Timm8a1, Tjp1, Tln1, Tm4sf4, Tmbim6,
Tmed10, Tmed9, Tmem128, Tmem134, Tmem167b, Tmem205, Tmem222, Tmem98, Tmem9b, Tmod3, Tpp1, Tpt1, Triobp, Tsc22d1, Tspan12, Tspan3, Ttc1, Ttc13, Ttyh3, Tubb4b, Tubb5, Txndc15, Ube2r2, Ubqln1, UGT1A6,
Uqcrc2, Usp14, Vangl1, Vdac2, Vmp1, Vps29, Vps72, Vps9d1, Wdr1, Xpo7, Ybx3, Zdhhc4, Zfand6, Zfx
